Organism: Homo sapiens
Source: CM4AI KOLF21J CRISPRi Gene Perturbation Atlas, Harmonizome

Up-regulated genes (236):
A3GALT2, ACVRL1, ADAM2, ADAM29, ADGRE1, ADGRG7, ADRM1, AKR1B15, ALDH8A1, ARHGAP20, ARL6IP5, ARMS2, ASB9, ASPA, ATAT1, ATP5F1D, AVPR1B, BBS12, BEST4, BOLL, BTBD18, BTN1A1, C6orf58, CA5A, CARD16,
CCDC190, CCDC87, CEP295NL, CES3, CHD9, CHRM4, CIBAR1, CIMIP7, CKS2, CMIP, CNTN6, COL6A5, COL6A6, COX6A2, CPA2, CPHXL2, CPNE5, CRYBB2, DAW1, DDX55, DENND6B, DLX3, DLX4, DMRTC1, DNAJB7,
DNMT3L, DSG3, EIF3E, ENTPD8, EPX, ERAP2, ERFL, EXOC1L, EXOC3L4, FAM167B, FAM186B, FFAR4, FGF21, FIMP1, FOXG1, FOXP3, FTL, GABRR1, GAS6, GDF6, GDPD3, GEMIN8, GJD2, GLOD5, GLUD2,
GMNC, GRAP, GTF3C3, H3C3, H4C14, HBG1, HES4, HGF, HHATL, HHEX, HORMAD1, HRCT1, HTR4, ICAM5, IGHMBP2, IL31, IL5RA, IQCF1, IRAG2, ISYNA1, ITGAL, ITGAM, IZUMO1, KASH5, KCNG2,
KLK1, KMO, KMT5A, KRTAP26-1, LAIR1, LAPTM4B, LGSN, LIF, LOC124906010, LRRC61, LRRC75B, LRRIQ3, LY6G6D, LY6L, LYNX1, MAGEA12, MAP3K19, MAP3K7CL, MATCAP2, MEPE, MEX3D, MIEN1, MIOX, MIP, MPPED1,
NAA11, NANOGNB, NCF4, NCOA4, NHEJ1, NKX6-1, NMUR1, NPAS4, NPIPA8, NR1D1, NRGN, NSG2, NUPR1, NYX, OARD1, OR10A6, OR10G3, OR2AG1, OR2AT4, OR56A4, OTUD6A, P2RY13, PARVG, PBX4, PCDH8,
PCDHGA7, PCID2, PDCL2, PDZRN4, PGAM4, PGS1, PLAAT4, PLAGL2, POU3F2, POU5F1, PPIH, PPP1R27, PRAM1, PRH2, PSD, PSMD11, PTGER2, PTK6, RAMP1, REELD1, RETNLB, RGCC, RGPD4, RMDN2, RNASE6,
RPL15, RPL23, RPL26, RSPO1, RWDD1, SCG2, SCGN, SIAH3, SIDT1, SIRPB2, SLC14A2, SLC36A3, SLC46A2, SLC6A17, SLC6A3, SLC8A3, SMCO1, SNX16, SPAM1, SPEGNB, SPINK4, SPINT2, SPMIP8, ST8SIA4, STKLD1,
TACSTD2, TAS2R5, TEX29, TGM4, THOC3, THSD1, TM4SF18, TMEM185A, TMEM275, TMPRSS4, TNIP3, TNN, TPPP, TPTE, TRAF3IP3, TRMT10B, TSKS, TSPAN8, TSSC4, TSSK1B, TUBA4B, UGT1A8, UPK3A, UPK3B, UTS2R,
VNN1, WDR24, WNT9B, YIPF7, ZAR1L, ZBTB11, ZBTB16, ZNF266, ZNF396, ZNF503, ZNF705G

Silenced gene: ZNF559
